Organism: Homo sapiens
Source: Enrichr library LINCS L1000 Chem Pert
Set type: genes differentially expressed after treatment with a drug or compound
Resource: https://clue.io/

Up-regulated or higher (64):
ABCC3, ADGRE5, AGTR1, ALDH1A1, ALDH1A2, BBX, BHLHE41, CBR3, CDKN1C, CLDN10, COBL, CPQ, CREB3L1, CRISP3, CTTN, CYBA, DUSP6, ENOSF1, ERBB3, F2RL1, F5, FAXDC2, FCGBP, FGB, GCNT3,
HSD17B11, HTATIP2, IGFBP1, IRS2, ITGA6, LGALS8, MAFF, MAGEA12, MAGEA3, MAGEA6, MAP1B, MARCKS, MGLL, NR4A2, OPTN, PDE4B, PIK3IP1, PLAT, PLPP2, PLPP3, PPARG, PRAF2, PRAME, QPCT, RELN,
S100P, SGCB, SLC67A1, SOX9, SRGN, SRPX, SSX1, STEAP1, TCN1, TF, TFF1, TM4SF4, TMC5, VNN1

Down-regulated or lower (57):
ACKR3, ALOX15B, AURKA, BIRC5, CADM1, CCNA2, CCNB2, CD24, CDC20, CDK1, CENPA, CEP55, CKS1B, COL1A1, CPA3, CXCL14, DCN, DDIT4, DHRS2, DNAJA1, EFEMP1, FEN1, GINS1, GJA1, GPM6B,
GUCY1A1, HAT1, HILPDA, HMGCS1, HOPX, IL13RA2, LUM, MAD2L1, MCAM, MELK, MYBL2, NAT1, ODC1, PCLAF, PHGDH, PLK1, RAD51C, RFC5, RRAD, RRM2, S100A8, SCD, SDC1, SFRP4, SKP2,
STMN1, TK1, TOP2A, TPX2, TXNDC9, UBE2C, ZWINT

Gene set: LJP005 HEPG2 24H-torin-2-0.12
